Gene set: GSE249544,GSE249637 9 V 5 TEMOZOLOMIDE HUMAN
Species: Homo sapiens
Database: Enrichr library RummaGEO DrugPerturbations 2025
Study: GSE249544, GSE249637
Set type: genes differentially expressed after treatment with a drug or compound
Resource: https://rummageo.com/

Up-regulated or higher (526):
CAPZA2, ARFGEF1, HDIP1, SQLE, UBE2W, PSAT1, PIBF1, MKRN3, SENP5, COPS3, JPH1, SERPINB1, MTFR1, SLC1A2, LTBP3, STX1B, MRPL35, CYCS, SH3BGRL2, DPM2, ACER3, TRIM52, BPNT2, ITM2C, TRAPPC9,
ZNF572, CFP, INTS9, SLC52A2, LYPD1, RPL7, ZFP41, WDR1, SERPIND1, SLC25A30, FDX1, CDH5, NQO1, H1-1, BMPR2, H2BC3, PIGX, TLCD3A, RAD9B, ITPKB, ARFGAP3, NCOA1, FKTN, PRR13, ALG6,
KCTD14, DCLK1, EFR3A, NUCB2, VPS13A, HACD4, EDF1, TADA2B, KIF5C, ALDH6A1, SELPLG, PDIA6, CEP78, ERH, COG5, B3GNT9, ANKS6, TSPYL2, CNOT4, NMNAT2, GGH, RNASE12, PELI2, BPHL, PLAGL2,
RNF112, ANKRD36, LRATD2, ZNF34, IDS, RBM12, SLC25A44, RAB24, MAPKBP1, SECISBP2, TERF1, RABGAP1L, CEMIP2, SP4, RIN2, TMEM64, RAB33B, PTK2, ZNF609, NONO, RPL35A, CD44, IKBKB, TERF2IP, GSPT2,
PLAT, POLR1D, DCTN3, SNX3, ATP1B1, DAPK3, GMNN, SLC44A1, TCN2, RBM12B, FBXO7, ZMYM3, BAALC, MSX1, IGF2BP3, FOXRED2, MCM6, WBP1, ANXA1, TUG1, DPP8, DLGAP5, RIPOR1, PPM1A, ESR2,
ZFAND5, DHX57, FERMT2, DOLK, SARAF, SP3, ACD, GINS1, TMEM184B, MSMP, ADD1, RASAL2, USP40, AMMECR1L, BLM, TAPT1, NCSTN, L3HYPDH, ALG5, IGDCC4, HCFC1, STX6, PISD, HGSNAT, PDE1B,
CEP85, ERGIC3, TNFRSF11B, MRM2, CABCOCO1, BAMBI, LIN9, SLC19A1, TMEM70, GABBR2, INVS, EXOC5, GLIS3, FZD6, TPD52, ATP6V0D1, YBX3, SHROOM4, SUSD6, TFE3, DKK1, TSR2, DNAJC5, ADPRM, PSMA1,
ALKBH4, RAD54B, NOL4L, PLIN2, MYH9, ACTN1, LGALS3, UCK1, CAV1, KLF3, CYRIB, RNF6, PTPRJ, PICK1, EHBP1L1, SYNDIG1, EWSR1, ZHX2, GEMIN5, TOPORS, CPZ, ZNF706, NR6A1, CCDC117, TMEM128,
FANCD2, MLLT3, ATOSB, C11orf68, ARPC4-TTLL3, NFS1, RACK1, PAMR1, ABCA1, POLR2K, SLTM, ZFHX4, KCTD18, SNW1, RIDA, NDN, BLCAP, SLC6A4, ZFHX3, MAGED1, SLC24A5, USP30, CYRIA, DSCAM, PRPF40A,
CHD3, ACSM2A, EEIG1, RAD51B, TOP1, EPB41L1, RAB11A, LY96, SPG11, TOR1AIP1, SDC2, AHNAK, RGPD1, SEC63, FAM193A, ZNF704, CHRAC1, SLC7A8, SLC4A10, SFI1, NRCAM, BRMS1L, IFNAR1, CENPT, ADAMTS18,
GRINA, QPCT, HSD17B10, PRRX1, CFAP418, TLK1, SGSM3, CASK, IRAK4, PLAGL1, PNKD, PPP6C, MTCL2, RIMS2, BIRC6, UBC, CPM, MBOAT2, UNG, TXNDC5, PPP1R35, SIN3A, RPH3AL, RNASEH2B, LRIF1,
ASCC2, RMND5A, RTN1, NDP, LNX1, BOP1, GOT2, PSMA4, CXCR4, FRMPD1, MBIP, WIPF2, CCDC91, RBM25, TMED10, PDAP1, CDCA7L, CRABP2, ZDHHC20, GNL3L, MIDEAS, COA1, LRATD1, COX6C, SPIRE2,
SYNE2, RNF170, TIMP1, WIPF1, ZHX1, OSTM1, ALG2, PPIB, PPP2R5E, CDKAL1, GALNT15, MAFF, C8orf33, OSBP2, PLEKHF2, YEATS4, GIGYF1, NIBAN1, ARHGAP19, KLF5, PIP4P2, PDZD2, FBXO43, CALB1, NDUFA1,
APTX, CSE1L, ARMC9, HADHB, ANK3, ATP6V1C1, PI4K2B, ZFP36L1, GJB2, ETNK2, CNTLN, UNC5D, ST6GALNAC4, SPIDR, MMADHC, GPKOW, RMDN1, DHRS7, NUDCD1, SIL1, FICD, FLNC, PPIL6, CCNI, ANKRD44,
ANKHD1, MRPS18B, PLXDC2, CDC73, UBL5, NIBAN2, NCOA2, DDB1, RND3, CARHSP1, SERPINE1, USB1, SKAP2, SON, KCTD10, SLC12A4, EIF5B, CWC27, CYFIP1, FIGN, EIF4G1, OTUD6B, ARPC1B, MTMR1, JKAMP,
SERPINB9, SPNS1, R3HDM1, HDAC9, SLC15A3, ZNF205, ELOVL2, CHURC1-FNTB, GPNMB, HAUS2, ZFYVE1, STK17A, RUNX1T1, MGAT5, CPNE2, VDAC3, PREX1, TPD52L1, OR14J1, LYNX1, AGO2, SPCS2, NDUFA7, PLPP6, DIRAS3,
SSB, TP53INP1, KDM5B, NTAQ1, XPO4, GLRX2, IFIH1, MPP7, FAM114A1, VCP, C8orf82, CACYBP, VPS39, MRPL15, RECQL4, MED19, TAF2, SMC1A, H2BC17, KCMF1, TNS2, MROH1, PEA15, DPY19L4, GRIK5,
PRRG4, NUDT15, KTN1, MYO1E, MAX, RTF1, ZNF335, TMED9, CRTC3, NR2C1, SMYD4, DUT, CD320, MTDH, BAG2, TIMM17A, GRIA4, HMG20A, PMP2, GEN1, PARP1, NKAIN3, SNRPF, TNFSF4, SMIM19,
EVA1C, ARL8A, KCTD12, ENY2, USP42, NECAB1, MBD5, MICAL2, DCAF5, H1-0, KIFC2, ALKBH1, KIAA0586, NRBP2, SETDB2, ELOB, PKN1, NCBP1, WASHC5, ANAPC1, PGPEP1, TMEM26, ELAVL1, SLC35D1, UQCR10,
AFAP1, PRKCI, RIPOR2, RASEF, METAP2, MRPS14, NDUFB2, BNC2, ZNF317, SNX13, QTMAN, ZNF213, TRPS1, GTF3C4, MINDY2, PEX2, ANP32B, IAH1, KIF3B, PTPMT1, EEF2, FKBP5, PRR14L, EVC, ZC3H13,
LRFN4, MTHFD1, NUP107, SUN2, WDR89, ZNF121, FBXO32, CDH11, FRMD3, PSMB7, CHEK2, ANKRD61, ERCC6L2, TANC1, E2F5, CEP290, DNAJB5, PCNX4, HOOK2, ADGRG1, COL22A1, B4GALT1, CUL3, DARS1, MORC2,
RRS1

Down-regulated or lower (906):
PPP6R3, SRXN1, BLTP2, PTCHD4, IGF2R, PBLD, SORBS1, FZD9, RPL13A, RNF40, HYOU1, XPO5, SEMA3E, SH3GLB2, DNAJC13, TMEM167A, TIMM8B, GHITM, PELO, TBC1D12, ZNF496, PRNP, DPYSL2, TEAD2, RC3H2,
PBX1, PHF2, PALM2AKAP2, VSTM4, ANK2, IARS1, FREM2, TSPAN5, GAN, CTTNBP2NL, SFXN2, CITED2, FAXDC2, MARCHF5, DDX20, TBC1D16, SPG7, MLEC, DNAJC9, JAM3, TXLNB, TRPM3, MAPK8IP3, GANAB, DOCK1,
GLO1, CNTRL, RPS8, FKBP4, ARL14EP, ALKBH5, LRIF1, NRAS, TRUB1, CNOT7, ZBTB33, KIF11, ALCAM, G3BP2, RPP30, CHST11, MTX3, RAB12, ZNF146, SIAE, CAMK2G, SLC1A3, OCIAD1, IL13RA2, ZMIZ1,
CDC42EP3, BEND7, TUT7, A2M, BORCS7, TRMT6, STXBP5L, DEPP1, GRK2, CERS6, GARS1, ZNF768, APRT, KCNMA1, MTOR, MCTP1, SH2D3C, BACE1, ZNF587, SLC16A1, EZH2, ZDHHC16, SNX4, PAQR8, INSIG1,
HECTD2, KCND3, NUDT3, BNIP3L, RPL7L1, ACTR1A, RIMOC1, SLMAP, IP6K2, SOBP, RNF130, TRIM8, UBTD1, ZNF503, ERLIN1, ATG12, PALD1, SLF2, RSRC2, WDTC1, ZNF281, STRIP2, NAA20, NNT, ASAH2,
RBBP4, USP5, POLL, SRSF9, CCT3, DDX5, FTO, MINPP1, JAKMIP2, PPP1CA, SIRT1, RBBP9, IVNS1ABP, SRSF3, BMP7, NOC3L, BLTP3B, KDM2A, KIF1B, KRABD2, KALRN, ACP2, RFNG, TSPAN11, SEC24C,
PLAU, PPM1K, CTNNA3, ERC1, ZC3HC1, N4BP2, MRNIP, SETD7, TAF8, FLNB, KAT6B, ZNF518A, PNMA2, ATL2, DDIT4, NT5C2, DNMT3A, FAM168A, ATAD2, GRID1, NOLC1, MAP1LC3B, SUPT6H, CMC2, PHYH,
ARHGAP1, SESN3, PABPN1, ITGB1, RTF2, CDC123, ARL5B, SLC2A3, SEMA4G, CEP164, DNA2, MAP3K1, PCDHGC3, ARHGAP42, SAR1A, WDR19, TIMP2, NUP133, SDF4, DLG5, RAB34, LAMA2, FZR1, CLCC1, RPL22,
IGSF3, TP53, INPPL1, DYRK3, HMGA1, RGL4, AFG2A, RBM22, MRRF, FBXL20, BTRC, KIN, CWF19L1, NDUFB8, PIP4K2A, MTMR2, NDFIP1, CHMP2A, TMEM94, ELOA, MORN4, KIAA1191, SF1, CAMK1D, NAA15,
PRPF18, CHLSN, ECD, DENND5B, TRIM35, HMGXB3, PTPRA, ARHGAP26, SLC35A5, TNFRSF10B, CLPB, PIEZO1, STK25, MARCHF8, DCTN5, PLXNA4, IRF2BP2, BTBD3, TMEM254, MAGI1, IPO7, BTG2, LAMC1, CERK, MFN1,
UBE3C, MMS19, HNRNPH1, TRIM28, SARM1, KEAP1, AKT2, ZNF248, TFG, PPP3CB, ITPR3, PRRC2C, HNRNPUL1, FGD4, SREK1, LAMTOR1, MTPAP, DCAF7, BLVRA, RPAP3, EPHA2, NANOS2, UBXN7, LZTS2, NPHP4,
RASSF4, ASCC1, ATM, PAICS, ANXA7, CPNE8, TM9SF3, RPS6KA2, PITPNM1, KIF21A, SMIM14, AP3M1, MOB1A, JMJD1C, ARHGEF18, KPNA4, EGFR, CRACD, CHMP1A, SYNCRIP, PJA2, PTPRZ1, HLA-C, UBA2, DYNC1LI2,
TRIO, RTL8C, TASOR, TRPM4, KLC4, EEIG2, NRDC, RBM28, FAM20B, HMG20B, INTS1, TMEM63B, ZPR1, PLXNA1, HELLS, CLASP1, USP13, COQ8B, TSPYL1, ZNF148, GTF2I, MRPS30, ZBTB20, ANXA11, SNRNP200,
ECHDC1, CAMK2D, RNF213, PARP8, METTL15, IFT57, CD46, THNSL1, AP1AR, NBEA, CHCHD1, ACBD7, RIN1, PCED1A, LEMD2, ZMYM2, RAD50, LUC7L3, ACTG1, PPIC, TKT, CKAP5, ZNF37A, ZKSCAN1, VCL,
AK1, SEPTIN2, SZRD1, SBK1, WDR48, TMEM132B, KMT2B, CCNY, GOLGA4, SRCAP, FCGR2A, STAM, DNAJC1, TP53BP2, TRMU, RALGAPA2, ZNF33A, CSTF2T, TLE1, SETD5, USP54, ZC3H4, RAB18, ZNF484, MCM10,
PCGF6, TNK2, ANKRD17, SUPV3L1, PCGF5, FAT3, FXR1, PPP1R3C, ARIH2, CNNM2, POSTN, NUP43, FAM120A, COMMD3-BMI1, CHST3, ALG11, WASHC2A, KIFBP, NFKB2, NHSL1, IPO8, KLHL42, ZNF302, ZYX, ZFTA,
SASH1, DAB2IP, GRB10, FGFR1, HSBP1, EXOSC1, SLC68A1, TMEM181, OPTN, ATP1A4, SLC4A4, TET1, XPO6, KLHL11, UBE2D3, CD47, PRKAR2A, CCSER2, EIF4A2, ITGA2, TPI1, WDFY1, SHLD2, SEC61A1, LRP6,
SPTBN2, SEPTIN8, HELZ, PHF14, LAP3, ANKRD26, UST, ZFAND4, RNGTT, SLC35G1, DTX3L, SLC25A15, FAM107B, MSH3, NSFL1C, RUFY1, ZFAND3, SUFU, STT3A, ZNF22, EIF4EBP2, NPM3, CRLS1, FSCN1, PNISR,
PTGS1, SEC24D, RAB14, SLIT3, SIK3, POLR2B, CCAR1, KDM5A, FBXL7, SPATA6, SNX2, HERC4, TULP4, ADAM22, EMP1, LSAMP, DNM1L, EIF3M, WDR47, ARHGAP21, SPOP, MVP, SEPHS1, PPP1R9B, UQCRC1,
ORC3, PNPLA8, POLDIP2, APPL1, NUMA1, MRPL43, PFKFB2, NCAM1, TAF7, SMC3, KBTBD6, CCND1, LYPLA2, HSPA4, ATP10D, CTNNBIP1, SPTBN1, HPS6, FBXO42, NUDT21, WAPL, HP1BP3, ATG13, MYH10, REEP3,
POGLUT3, DPYSL3, EIF2AK2, CYP4V2, MAF, KIF1C, ZNF692, SEMA5A, GOLT1A, TRMT2A, KHSRP, GPS1, TWSG1, CGGBP1, PAFAH1B1, SFXN3, MEGF8, SLC30A7, KIAA0408, VCAN, RPS24, TSPAN14, METTL14, MSANTD4, FXR2,
MLF2, CEP55, ZNF324, RRP12, PCDH10, CEP95, DSTN, PCNX1, SLK, ST8SIA1, UROD, PDIA4, PPIF, NSUN6, ACTR8, IL6ST, ZDHHC9, SEPTIN9, GAS7, MTCH2, CDPF1, MAP7D3, SHOC2, POLR3A, SH3PXD2A,
POLA2, DCTD, MICU1, CDS2, REV3L, TNKS2, PARD3, ZNF24, DDX6, MSRB2, ELOVL6, DNAJB12, RABGGTB, ENTPD7, PPRC1, CREM, EOGT, AGAP9, OGDHL, BRIP1, AFDN, MRPS16, ALDH18A1, TNFAIP3, CCND2,
TPR, LARS1, HLTF, SH3BP5L, CANX, DHX29, UTRN, GAA, FXYD6-FXYD2, SGPL1, PI4K2A, PCBD1, KHDRBS1, SLC25A16, FARP2, HNRNPU, ARHGAP12, BLTP3A, VIM, ZNF32, LRIG1, NGRN, SH3BGRL, ADAM19, CAPN2,
SCD, TNFAIP1, WTAP, ZSWIM8, CSNK2A2, ZNF365, AP3S1, TOMM70, LDB2, TBC1D20, CCSAP, ZFYVE27, HPS1, ZNF485, DDX47, ARHGAP35, PANK3, PSD3, SCO1, HINT3, WDFY3, PHGDH, FRMD6, ATL3, SKIDA1,
FAM149B1, COMMD3, TOP2A, ZNF438, DPF2, B4GALT5, HSD17B4, ACAD8, CUL7, RNF141, CTTN, NDST2, ARF4, NT5DC2, PARP9, TYSND1, ZCCHC24, FRYL, LRRC20, PDCD11, ARMH3, ANKRD16, AKAP10, NUDT5, VPS26A,
DDX56, PPM1L, LATS1, AQP4, TRIM5, PFKFB4, DNAJC12, ETV1, DMRTA2, MACROH2A2, KBTBD4, ARID1B, HSPA4L, CAMLG, SGMS1, ZKSCAN2, ETF1, RPL11, CHD4, PPARGC1A, FRAS1, ZMAT3, ANAPC16, SPTAN1, HDGF,
SVIL, COXFA4, SEC23B, COX15, VDAC2, AFF4, DCLRE1C, ZNF608, CYTH2, PPA1, TMEM200C, PPT1, MINDY3, RPL37, ZNF25, MAD2L1BP, TUFM, CDHR1, TRIB2, HACD2, TTLL4, KIF14, MOCS2, ATMIN, LAMA4,
HNRNPH3, MPDU1, GID8, LZIC, PLAC9, SMARCA5, TFAM, LGR4, CABIN1, SRFBP1, RSPRY1, ATRN, CSTF1, TNKS, RRAGD, SEC31A, TRDMT1, ABI1, CHUK, NIM1K, XPNPEP1, SFTPA2, GPR161, APLP2, SLC25A23,
PTPRG, SZT2, PHB2, ZNF616, TMTC1, USP33, PPFIA1, ZDHHC23, NDST1, PPIL1, OGA, ADGRA3, NMT2, ZFYVE16, REPS1, CRELD1, CTR9, CISD1, TP53BP1, ENTPD1, MAPK9, CAPRIN2, PLEKHA2, SPON1, THYN1,
EPS15, NCOA4, MLLT10, RESF1, KAZALD1, CEP120, STK35, MAML2, IRGQ, BTAF1, EPC1, ZNF487, BOC, ATP5MK, TNRC6A, CDV3, UAP1, ERVK3-1, TCTN3, EXOC6, HSPH1, PKIB, ZNF3, UHMK1, FAM171A1,
GNPDA1, HSPA14, KIF5B, HNRNPR, DDX50, RAB3GAP2, SLC25A28, WDR6, SUV39H2, AIFM2, TRAF4, RPS10-NUDT3, N4BP2L2, LCOR, FGFBP3, GRWD1, PRRC2B, FLVCR1, NIT2, YME1L1, CCNG1, SDAD1, NDUFAF5, CREB5, NRBF2,
NLK, MED25, ERI1, VEGFA, MACF1, CDK19, SLC25A3, ADO, AGFG1, RUFY2, C1R, RPN1, CPNE5, PSMF1, SEPTIN11, CDK6, NISCH, ACBD5, FBXL17, PPP1R3B, PPP2R1A, QKI, RSU1, BMPR1A, CDC37,
FRA10AC1, PRXL2A, PITRM1, KLHL4, CCDC80, ZEB1, SUN1, SAMD8, SLC4A7, FOXJ3, ABCF2, SIRPA, NAA35, FKBP1A, TMEM245, NLGN3, PAIP1, MTREX, BMS1, CUEDC2, RPS23, TTC1, THAP5, ATP2A2, TAC4,
SERINC1, MIMS2, ZNF436, ZBED6, LOC112694756, HACD1, FBXW4, PODXL, MCU, NSD1, ATXN2L, PLCE1, ARSJ, CLSTN1, ATF7IP, TTC17, HEATR5B, TMEM170A, ADAM12, TNRC18, SCARB2, TARS1, SHPRH, PTGES2, P4HA1,
AP5S1, WAC, TENT2, PARG, OXCT1, TMA7, MAP1B, KDM4A, PGAM4, WBP1L, HLA-A, LBR, TWNK, COPG2, CD109, RPP38, HMGCS1, SCAF11, PRKAA1, FER, PROC, PWWP2A, SS18, MBTPS1, DPCD,
FAT1, LAMB1, BLOC1S2, CBX5, LIN7C, BBX
